Gene list: CRCGN015_MCF10A.WT.HP_24H:J15
Species: Homo sapiens
Database: Harmonizome dataset Carcinogenome Chemical Perturbation Carcinogenicity Signatures
Description: n-nitrosodiethylamine 11.14 um perturbation at 24 h in MCF10A.WT.HP (Carcinogenome)
Set type: small molecule perturbation
Association: gene-small molecule perturbation associations by differential expression of gene following small molecule perturbation
Measurement: gene expression by L1000 assay

Increased expression (11):
HYOU1 EPHB2 HBA1 GNA15 PDIA5 ACAA1 E2F2 NKAPD1 DDX10 SESN1 ATP6V0E2

Decreased expression (25):
DNM1L, CD320, YARS2, CYCS, RPIA, DNAJA3, TUBB6, JMJD6, TENT4A, RGS2, UFM1, LDHB, CTNND1, PMM2, TIMP1, ETNK1, NVL, MED21, SINHCAF, RHBDF2, CAMSAP2, BTG3, FRZB, VPS28, KRT14
